Organism: Homo sapiens
Source: Harmonizome dataset NIBR DRUG-seq U2OS MoA Box Gene Expression Profiles
Set type: drug perturbation
Association: gene-drug perturbation associations by differential expression of gene following drug perturbation
Measurement: gene expression by RNA-seq

Increased expression (5):
NDUFA3, ROMO1, SNX16, BLVRB, RPLP2

Decreased expression (48):
PGM1 SDF2 MAPRE1 SNTA1 TAF13 NEIL2 NDUFAF8 COTL1 RNF34 CFAP20 EIF1 BTN3A3 GLO1 DHRS2 NEURL1B RPL4 TARDBP ACTG1 SLC35D2 ANXA5 LEPROT NME1-NME2 RNF114 SUMO2 RPL3
C14orf119 SELENOK PSMG4 RMDN3 POGK HNRNPA2B1 ZNF133 CLPTM1L SRSF2 RPL14 RBM3 MSRB3 FJX1 PLPP4 PSMG3 NPM1 EIF3F LRRC37B SMAD3 PFN2 MRPL10 DNAL4 MRPS27

Set: BB-77-QQ71_0.01uM
Dose=0.01uM, Ricolinostat, HDAC6 targeting HDAC6 (Novartis, 53340666)
Link: https://pubchem.ncbi.nlm.nih.gov/compound/53340666
